Organism: Homo sapiens
Source: Harmonizome dataset DeepCoverMOA Drug Mechanisms of Action
Set type: drug perturbation
Association: gene-small molecule associations by differential expression of gene following small molecule perturbation
Measurement: protein expression by mass spectrometry

High expression (98):
AZGP1 NRXN3 CCN1 CCNDBP1 HSP90AB4P SMTN HAL CPN1 CPA4 SEMA7A SGO2 PCOLCE2 STC2 IGFBP6 ATP6V0A1 AURKA SEMA4G HAS3 IGFBP5 FAM89A IGFBP3 TIMP1 IGFBP2 ANLN ALDH1A1
F5 SERPINE1 TNFRSF10D RNASE4 VTN C1QTNF3 KIF20A TIMP3 IGFN1 JUN ETS2 SERPING1 COL11A1 IFIH1 F8 FN1 CCN2 FHIT KHK KDELR2 ABTB3 COL14A1 CCNB1 KIFC1 UBE2S
ARHGEF4 PLEKHG1 KDELR1 PIF1 PRC1 EIF4EBP2 IFFO2 LAMC2 PXYLP1 TMEM263 CCDC158 GALNT5 FBXW8 DUOX1 ITM2B OLFML3 BAHCC1 ALDH1A3 TDG INHBA GTSE1 ADGRF1 PRG4 FOSL1 CST6
SPATA20 FASTK HK3 GPR179 SLC16A6 RNF149 CDCA8 APOBEC3G SPINT2 PLK1 F3 BIRC5 TNFRSF10B CUBN TACC3 TP53 HSBP1 CDX2 APOE INCENP AEN CST3 AURKB

Low expression (100):
PTK2B, TMC6, PPP4R4, MT1F, ZNF354B, SELENBP1, ATP23, TRIM68, CCDC15, MOSPD3, ALPK3, JDP2, ENO1, CCDC170, TTC17, SPTB, ARHGEF19, TUFT1, HERPUD1, ECHDC3, ZNF264, CNPY2, ZNF436, ERVK3-1, RNF115,
EPHB3, ZNF714, SKIL, MEX3C, MAZ, TMCC3, SMARCD3, TFDP2, MLLT6, AMMECR1L, ZNF623, UPF3A, GSKIP, VCF1, TMEM102, HOXA9, ZIC2, PPFIBP1, SLC4A3, PLIN2, ELOB, MIEF2, SEMA4D, POLR2L, ZBTB3,
VSIR, ARG2, HINFP, ZBED6, GAREM1, KIAA1958, RAB38, PPP2R2D, TCOF1, PET100, IER5L, GGT1, APBA3, PPP1R15B, MCRIP2, FLNB, LTAP1, AHR, CEP72, AKR1C3, COX6B1, SLF2, ZNF337, RALGPS2, POLR2I,
DNAH14, SCARA3, RHOBTB3, ID1, LNX2, ALKBH5, TNFRSF21, PIAS4, GM2A, GAB1, CUX2, ZNF594, RNF168, WSB1, KLHDC8B, NAT14, KBTBD6, MYH7B, H2AC18, GUK1, RRP36, UTP14C, RBPJL, MSX1, CGNL1

Gene list: ZINC8945
Link: https://pubchem.ncbi.nlm.nih.gov/compound/2731929
